Organism: Homo sapiens
Source: Enrichr library LINCS L1000 Chem Pert
Set type: genes differentially expressed after treatment with a drug or compound
Resource: https://clue.io/

Up-regulated or higher (66):
- ABCC5 (ATP binding cassette subfamily C member 5)
- ACLY (ATP citrate lyase)
- ACTG2 (actin gamma 2, smooth muscle)
- ATF3 (activating transcription factor 3)
- ATF5 (activating transcription factor 5)
- BHMT2 (betaine--homocysteine S-methyltransferase 2)
- BTG3 (BTG anti-proliferation factor 3)
- CD55 (CD55 molecule (Cromer blood group))
- CEACAM6 (CEA cell adhesion molecule 6)
- CHI3L1 (chitinase 3 like 1)
- CITED2 (Cbp/p300 interacting transactivator with ED-rich tail 2)
- CKB (creatine kinase B)
- CLU (clusterin)
- CSRP2 (cysteine and glycine rich protein 2)
- CST7 (cystatin F)
- CTH (cystathionine gamma-lyase)
- CXCR4 (C-X-C motif chemokine receptor 4)
- DUSP2 (dual specificity phosphatase 2)
- EMX2 (empty spiracles homeobox 2)
- FYN (FYN proto-oncogene, Src family tyrosine kinase)
- GADD45A (growth arrest and DNA damage inducible alpha)
- GADD45B (growth arrest and DNA damage inducible beta)
- GADD45G (growth arrest and DNA damage inducible gamma)
- GBP1 (guanylate binding protein 1)
- H2BC12 (H2B clustered histone 12)
- H2BC12L (H2B clustered histone 12 like)
- H2BC5 (H2B clustered histone 5)
- H4C8 (H4 clustered histone 8)
- HERC5 (HECT and RLD domain containing E3 ubiquitin protein ligase 5)
- HMGCS1 (3-hydroxy-3-methylglutaryl-CoA synthase 1)
- ID2 (inhibitor of DNA binding 2)
- IER2 (immediate early response 2)
- IFITM1 (interferon induced transmembrane protein 1)
- IFITM2 (interferon induced transmembrane protein 2)
- IFITM3 (interferon induced transmembrane protein 3)
- IGFBP1 (insulin like growth factor binding protein 1)
- IL11 (interleukin 11)
- IL6 (interleukin 6)
- LEF1 (lymphoid enhancer binding factor 1)
- LGR5 (leucine rich repeat containing G protein-coupled receptor 5)
- MAN2B1 (mannosidase alpha class 2B member 1)
- NDRG1 (N-myc downstream regulated 1)
- NR2F1 (nuclear receptor subfamily 2 group F member 1)
- NR4A1 (nuclear receptor subfamily 4 group A member 1)
- NR4A2 (nuclear receptor subfamily 4 group A member 2)
- PAEP (progestagen associated endometrial protein)
- PDHX (pyruvate dehydrogenase complex component X)
- PMAIP1 (phorbol-12-myristate-13-acetate-induced protein 1)
- PNP (purine nucleoside phosphorylase)
- PTN (pleiotrophin)
- RBP1 (retinol binding protein 1)
- RFC2 (replication factor C subunit 2)
- RHOB (ras homolog family member B)
- RNF167 (ring finger protein 167)
- S100A13 (S100 calcium binding protein A13)
- S100A2 (S100 calcium binding protein A2)
- SAT1 (spermidine/spermine N1-acetyltransferase 1)
- SERPINE2 (serpin family E member 2)
- SNRPE (small nuclear ribonucleoprotein polypeptide E)
- STK38L (serine/threonine kinase 38 like)
- TMOD1 (tropomodulin 1)
- TMSB15A (thymosin beta 15A)
- TSC22D3 (TSC22 domain family member 3)
- TXN (thioredoxin)
- TXNL4B (thioredoxin like 4B)
- VEGFA (vascular endothelial growth factor A)

Down-regulated or lower (64):
ADAM10, ADD3, ADGRG6, AHNAK, AKR1C1, AKR1C2, AKR1C3, ANP32A, ANXA3, APOD, CA2, CCNA2, CCNB1, CCNF, CENPF, CPNE1, CTSE, CTSH, DAG1, DNAJB1, DUSP3, FGFR2, GABRP, GATA3, GLOD4,
HPGD, ID1, IGKC, IGKV1-5, IGKV4-1, IGL, IVNS1ABP, JCHAIN, JPT2, KAZN, KRT19, LY75, MAPK13, MKI67, MRPL12, MRTFB, MYH10, NME3, NRIP1, NTRK2, OLFM4, PLK1, PLPP2, PRSS2, PSCA,
RNF128, SCAND1, SELENOW, SEPTIN8, SLC35E2B, SPARC, SPINT2, TCN1, TMC5, TNS3, TPM1, UCHL1, USP22, VDAC1

Set: LJP005 BT20 24H-mitoxantrone-3.33
